# nicotine dependence DOID-0050742 human GSE6264 sample 582

Organism: Homo sapiens
Source: Enrichr library Disease Perturbations from GEO
Set type: genes differentially expressed in disease samples or models against controls
Resource: http://www.ncbi.nlm.nih.gov/geo/

Up-regulated or higher (370):
AARS1, ACLY, ACSL1, ACSL4, ACTR3, ADAM8, ADNP, AFTPH, AGFG1, AGPAT5, AHCY, ALDH2, AMY2A, ANXA2, ANXA5, ANXA6, AP3D1, ARCN1, ARL6IP5, ARPP19, ASXL1, AZIN1, B3GNT2, BASP1, BCLAF1,
BIRC2, BIRC3, BLM, BLNK, BTN3A1, BZW1, CALM1, CAND1, CANX, CAP1, CCDC47, CCDC50, CCL22, CCND2, CCP110, CCT2, CCT5, CCT7, CCT8, CD164, CD226, CENPF, CEP55, CHERP, CLTC,
CMPK1, CMPK2, COG5, COPA, CPOX, CRELD2, CSE1L, CTPS1, CTSB, CXCL13, CYB5R3, CYRIB, CYTH1, DARS1, DCLRE1C, DDX1, DDX5, DENND2D, DENND3, DENR, DHX15, DNAJA1, DNAJA3, DNAJC8, DNM2,
DNMT1, DOCK2, DPP8, EDEM1, EEF1A1, EEF2, EFCAB14, EIF2AK3, EIF2S1, EIF3C, EIF4A2, EIF4EBP2, EIF4ENIF1, EIF4H, EIF5A, ELP1, ENO1, ENTPD1, EPRS1, EXOC7, F13A1, FAS, FBXL3, FCHSD2, FMR1,
FNBP1, FNDC3A, FRG1, FSCN1, FTH1P5, FTL, FUBP1, FUCA2, FUS, GAK, GAPDHP1, GBE1, GBP1, GDI2, GHITM, GM2A, GMFB, GNB1, GNL2, GPBP1, GPI, GRB2, HCLS1, HCP5, HDAC1,
HERPUD1, HLA-A, HLA-DPA1, HLA-DQA2, HLA-DRB5, HNRNPDL, HNRNPF, HNRNPK, HNRNPM, HSP90AA1, HSP90AA2P, HSP90B1, HSPA1B, HSPA4, HSPD1, IARS1, IARS2, IBTK, IFIH1, IGHV3-38-3, IGHV3-60, IGHV3-71, IGKV1D-43, IGKV2OR22-4, IL2RB,
IMPA1, INTS8, IQGAP1, IRF4, IRF9, IST1, ITGA4, ITGB2, ITM2C, KARS1, KHDC4, KHSRP, KIF11, KIF2A, KTN1, LAP3, LARP1, LARS1, LCP1, LGALS1, LIPA, LPCAT1, LPXN, LRPPRC, LRRC40,
LRRC59, LRRC75B, LTA, LY75, MAP2K1, MAP4K2, MARK3, MATR3, MBD2, MBNL1, MBTPS1, MCM2, MCM6, MCMBP, MDFIC, ME2, MFN2, MKNK2, MORF4L2, MRM2, MSH2, MSH6, MTCH1, MTHFD1, MTHFD2,
MTREX, MYC, NACA2, NARS1, NCAPG, NCOA4, NONO, NUCLEOLIN, NUP133, NUP153, NUP188, OAS1, OAZ1, OCR1, OPTN, OSBPL9, P4HB, PABPC1, PABPC1P3, PABPC4, PACSIN2, PAICS, PARP1, PCK2, PCNP,
PDCD6IP, PDHA1, PDIA3, PDIA6, PDXDC1, PFDN5, PFKFB3, PGM2, PI4K2B, PI4KA, PLCG2, PMM2, PNRC2, POLK, POU2AF1, PPP1CC, PPT1, PRDX1, PRKAR1A, PRMT1, PRPF31, PSAT1, PSIP1, PSMB4, PSMD1,
PSMD11, PSMD14, PSMD2, PTP4A1, PTPN6, PTTG1IP, QARS, R3HDM1, RALB, RASSF2, RB1, RBBP7, RBM39, RBMX, REPS1, RGS16, RNASET2, RNF149, RNF6, RNH1, RNPS1, RPL27, RPL37A, RPL38, RPLP1,
RPS11, RPS4Y1, RRM1, RRM2, RTCB, SAMSN1, SAT1, SDHAP1, SEC14L1, SEC23B, SEC31A, SEC62, SEL1L3, SEMA4D, SEPTIN2, SEPTIN7, SF3B1, SF3B2, SF3B3, SH3KBP1, SHKBP1, SHOC2, SKAP2, SKIC3, SLC1A1,
SLC20A1, SLC25A6, SLC2A5, SLC38A1, SLC38A2, SLC39A8, SLC71A1, SLTM, SMARCA4, SNHG1, SNX10, SON, SRRM1, SRRT, SRSF1, SRSF10, SS18, SSB, SSR1, STAT1, STAU1, STRAP, STT3B, TAF1D, TAP1,
TBCA, TCEA1P2, TCF12, TFG, TFRC, TKT, TMBIM6, TMED2, TMEM70, TNFAIP3, TNFAIP8, TOP2A, TRAF4, TSPAN33, TUBB4B, TUBB6, TYMS, U2AF1, USP21, USP7, VDAC1, VDAC1P5, VIM, VOPP1, VPS26A,
VRK2, WAC, WARS1, WDR26, WDR45B, WDR75, XPO1, XRCC5, XRCC6, YEATS2, YWHAB, YWHAG, YWHAH, ZBTB38, ZFP36, ZFR, ZNF117, ZNF208, ZNF429, ZNF708

Down-regulated or lower (230):
OR6Q1 DCDC2B ARHGAP33 RPS19 MICOS10 RPS18 FOSL1 CD53 RPS8 PTMAP3 ATP5PO ATP6V1F FKBP3 ABRACL RBX1 H4C3 ATP5MC2 PAIP2 LOC100134368 ATP6V0E1 RPL29 SLC25A45 PTMA OXA1L GGT5
MYL12A SNRPG NUDT10 GAPDH DTX3 ZBTB20 SNRPB2 CTSS MS4A1 FCER2 PSMB7 SLC25A20P1 RPL13A TUBBP1 FAU SEPHS2 HSD17B10 PCLAF SRP14 NPM1 DUS2 PDLIM1 ZFX RPL23AP82 APEX1
RPS27 SSR4 CR2 RPLP0 OR10H5 SRI RPL32 TMSB4X BTG1 LAPTM5 ERH TUBA1C PMPCB ACTG1 LDHA CIRBP UBC RPL23A PRR13 TM7SF3 TXNDC5 RPL22L1 ATP5F1E HLA-C ATXN7L2
ARPC1B ANP32B DDC-AS1 ARHGDIB XBP1 LOC728868 RRS1 JCHAIN UBE2D2 VEZF1 TUBA1A CAPZB SLC25A3 HMGN2 MARCKSL1 RPL12 RPLP0P2 CRYZ ATP6V1H SLC25A5 GSTP1 TXNL4A RPS10 EEF1G CASP1
PSME2 SRA1 FOXL2 RPS23 RPS9 RPL13 SELENOH HSPA8 RAN SUMO1 ZFAS1 TK2 MYL12B RPL30 RPL23 RPL26L1 RAB8A RPL15 RPL10A ALOX5AP RPL7A MRPL3 PLEK RPL18 GPX1
RPL36 HNRNPAB PAK4 TSGA13 COX8A LDHB KHDRBS1 NOP53 ZFP92 RPL41 CDC123 CFL1 NUP210 EIF4A1 RPL4 TPT1 RPL36A ERP44 RPS7P5 ZWINT UBB SUSD2 RPS29 RPL21 RPL7AP50
YBX1 RPL26 PRLHR ACTB H4C4 RPS4X PGK1 DDX39A EIF3H KRT83 YBX1P1 DCTPP1 SUB1 LGMN EIF3L HLA-DRA PDF ATXN10 RPL36AL NME1 TMSB4Y SIVA1 PNPLA5 CHST6 RPL31
PLEKHH1 CNIH1 RPL11 PSAP GSDME RPL18A LOC644852 RPS6 LOC101928103 COX4I1 AKR1B1 LOC497256 RPL14 HLA-F-AS1 RPL8 PLAC8 SUMO2 DTX2 PPIB CD48 VPS18 UQCR10 RPL9 DBI H2AZ2
RPL3 RACK1 GPR183 DPEP3 RPS25 CHI3L2 RPL39L CALM2 H2AZP1 NDUFA8 RPS15A ZFP36L1 H2AZ1 PFN1 GPR35 STRADA FH HMGB2 LTA4H ACTC1 CTSC ISYNA1 MRGPRX3 GAR1 RPL13AP17
ARL5A HSP90AB1 TUBA1B RPS20 HNRNPD

Study: GSE6264
